# CPC006 SNUC5 6H-curcumin-48.0

Organism: Homo sapiens
Source: Enrichr library LINCS L1000 Chem Pert
Set type: genes differentially expressed after treatment with a drug or compound
Resource: https://clue.io/

Up-regulated or higher (131):
ZSCAN5A, IQCH, DTNA, GNAI3, NPTN, WNT7A, PUS7L, KCNA3, CD44, EPS8L2, NPR2, PRPSAP2, ZWILCH, COL4A3, NR2F6, C5, GJB3, COPZ2, IGFBP2, ABCC6, FAIM, ST3GAL6, KIF15, TAFAZZIN, NPEPL1,
ATP1A1, MEIS3P1, DCAF11, LSM14A, RIMS2, GFAP, NPHP4, PMPCA, DICER1, PKLR, CCDC59, ATXN2L, IGHM, NELFCD, PNLIPRP2, CCNB1, ARL2BP, PTPRC, PHGDH, RFPL2, PPID, BTN2A2, UTP14A, ARID5B, PTPN13,
AASS, NR4A1, IMPDH1, LOX, CFLAR, TGM2, EDA, EDA2R, ZSWIM1, PRDX3, HSP90B1, BMP3, NR4A3, MRM1, DLEC1, LAPTM5, RBCK1, DMWD, RREB1, COLQ, PRDM5, ADRA1A, BBIP1, RPL18, NOX4,
COX7A2, P2RY14, ZFAND5, TCP10L3, RARB, C11orf71, NPR3, NPM1, WSB2, NEU2, IL17RC, ARID1A, PRX, IDH3A, SLC27A3, ATP5MJ, IL22RA1, COX7B, P2RY2, ALDH3A2, ADD3, PTK2B, SERPINB13, HAVCR1, CAPRIN1,
PRCP, CYP1A2, SOX11, CCKAR, ALOX5AP, VEGFA, ATP6V0E1, NQO2, NSUN6, ITGB3, NRF1, ITGA5, IGF1R, PPP1R14B, RGS5, CRBN, PPCDC, PDIA6, IGFBP1, PARD3, NPAS2, REEP4, SLCO5A1, RPA1, MRFAP1L1,
DPT, LOXL2, ITIH4, KIF18A, BRD3OS, CRK

Down-regulated or lower (85):
- CACNB1 (calcium voltage-gated channel auxiliary subunit beta 1)
- CCN2 (cellular communication network factor 2)
- CEP83 (centrosomal protein 83)
- ART3 (ADP-ribosyltransferase 3 (inactive))
- SCP2 (sterol carrier protein 2)
- ESRRA (estrogen related receptor alpha)
- AKR1C1 (aldo-keto reductase family 1 member C1)
- BCAT1 (branched chain amino acid transaminase 1)
- CACNA1E (calcium voltage-gated channel subunit alpha1 E)
- GAP43 (growth associated protein 43)
- STAT5B (signal transducer and activator of transcription 5B)
- CPSF1 (cleavage and polyadenylation specific factor 1)
- ZC2HC1C (zinc finger C2HC-type containing 1C)
- APOC4 (apolipoprotein C4)
- ATXN7L1 (ataxin 7 like 1)
- CRB1 (crumbs cell polarity complex component 1)
- RECK (reversion inducing cysteine rich protein with kazal motifs)
- ZNF862 (zinc finger protein 862)
- CRYGC (crystallin gamma C)
- ARHGAP25 (Rho GTPase activating protein 25)
- ASH1L (ASH1 like histone lysine methyltransferase)
- HEXIM1 (HEXIM P-TEFb complex subunit 1)
- MAPKAPK2 (MAPK activated protein kinase 2)
- FRZB (frizzled related protein)
- PSME2 (proteasome activator subunit 2)
- RAB31 (RAB31, member RAS oncogene family)
- WNT6 (Wnt family member 6)
- AMACR (alpha-methylacyl-CoA racemase)
- CRYGA (crystallin gamma A)
- ANKRD36BP2 (ankyrin repeat domain 36B pseudogene 2)
- ARPP19 (cAMP regulated phosphoprotein 19)
- RAI14 (retinoic acid induced 14)
- GABRR2 (gamma-aminobutyric acid type A receptor subunit rho2)
- CDC42BPA (CDC42 binding protein kinase alpha)
- EGFR (epidermal growth factor receptor)
- HSD17B12 (hydroxysteroid 17-beta dehydrogenase 12)
- TP53BP1 (tumor protein p53 binding protein 1)
- APOD (apolipoprotein D)
- COG7 (component of oligomeric golgi complex 7)
- ABCF1 (ATP binding cassette subfamily F member 1)
- CD86 (CD86 molecule)
- ADAMTS2 (ADAM metallopeptidase with thrombospondin type 1 motif 2)
- HESX1 (HESX homeobox 1)
- HECW1 (HECT, C2 and WW domain containing E3 ubiquitin protein ligase 1)
- B4GALT1 (beta-1,4-galactosyltransferase 1)
- DNAH3 (dynein axonemal heavy chain 3)
- CREBBP (CREB binding lysine acetyltransferase)
- ASIC2 (acid sensing ion channel subunit 2)
- EBLN2 (endogenous Bornavirus like nucleoprotein 2)
- ATF6 (activating transcription factor 6)
- NUS1P3 (NUS1 pseudogene 3)
- BHLHE40 (basic helix-loop-helix family member e40)
- GYS1 (glycogen synthase 1)
- KAZN (kazrin, periplakin interacting protein)
- ASGR2 (asialoglycoprotein receptor 2)
- MISP (mitotic spindle positioning)
- C2 (complement C2)
- FKBP4 (FKBP prolyl isomerase 4)
- CYP2A7 (cytochrome P450 family 2 subfamily A member 7)
- BRCA2 (BRCA2 DNA repair associated)
- CNTN5 (contactin 5)
- FOXG1 (forkhead box G1)
- JMJD6 (jumonji domain containing 6, arginine demethylase and lysine hydroxylase)
- PFKL (phosphofructokinase, liver type)
- DENND6B (DENN domain containing 6B)
- CYBB (cytochrome b-245 beta chain)
- LIPA (lipase A, lysosomal acid type)
- HNRNPH2 (heterogeneous nuclear ribonucleoprotein H2)
- DDX3X (DEAD-box helicase 3 X-linked)
- CHIC2 (cysteine rich hydrophobic domain 2)
- CNTLN (centlein)
- EID1 (EP300 interacting inhibitor of differentiation 1)
- HAND2 (heart and neural crest derivatives expressed 2)
- SH3BP5 (SH3 domain binding protein 5)
- CAPRIN1 (cell cycle associated protein 1)
- FERMT2 (FERM domain containing kindlin 2)
- BLCAP (BLCAP apoptosis inducing factor)
- ADM (adrenomedullin)
- BABAM2 (BRISC and BRCA1 A complex member 2)
- RAB27A (RAB27A, member RAS oncogene family)
- NRIP1 (nuclear receptor interacting protein 1)
- AMDHD2 (amidohydrolase domain containing 2)
- DEGS1 (delta 4-desaturase, sphingolipid 1)
- CDK1 (cyclin dependent kinase 1)
- GNL3L (G protein nucleolar 3 like)
